NHLH2
Homo sapiens, CM4AI KOLF21J CRISPRi Gene Perturbation Atlas, Harmonizome

Up-regulated genes (214):
CCDC9B, DNAAF1, DNAJC11, AMIGO3, CXCL11, FXYD1, RBBP4, CCDC27, OASL, SERGEF, LYPD5, NPIPA9, TPH1, ST6GALNAC1, ACE2, ACVR2B, TRMT9B, SACK1A, GCSH, TSGA10IP, GARRE1, APOL4, NUCLEOLIN, ERVFRD-1, GTF2A1L,
PCDHB13, CKS2, AADACL4, TMPRSS11F, NOTO, BPIFC, CA3, GNRHR, DNAJC28, ALPK2, NDP, HNF1B, VCX, SAAL1, GSTA1, REXO1, TIPARP, COX6A2, POU1F1, CIDEA, TGFB3, TMEM132D, AWAT2, VN1R2, SPATA9,
PADI4, ACTG2, TLE2, OR52E5, APOC2, REN, ABCA9, SET, KDM1A, TCEA3, KLHL6, TRAPPC1, TSHZ1, COL20A1, MUTYH, ZNF436, TLR3, PAX8, PHYKPL, CFAP45, ITGAM, MOB3B, VSIR, CHI3L1, TIMM44,
ARGFX, PIRT, SETSIP, LY6G5C, TEX48, SLC6A12, DDT, COL17A1, NANOS2, SLC5A9, EML5, CERS3, UBAP2, ZNF503, RSPH6A, NOLC1, DHRS9, F2RL2, MDFIC2, HES2, PLK5, OR2A5, MFN2, HRG, EGR2,
METTL21C, KHDC1L, CCNA1, FKBP1C, SAMD7, IL11, ETV1, SYT15, SDS, TGM4, KIF24, SCIN, HMX1, ARID5B, BAX, TRPC1, TMEM235, LRRC26, THTPA, EDC4, FCMR, KLK6, RSPH14, RGPD3, DRP2,
GPR22, TNFRSF9, CXCR6, TMPRSS11D, KYNU, TBC1D12, TTC7A, SLC24A3, AMY1C, CEP192, OCM, JTB, NTF4, ALK, SLC6A2, PCDHA8, LOC102723971, DGCR6, HRAS, LCN2, RUMY3, GREP1, TRMT10B, CLCNKA, SLC46A3,
SEC14L6, OR2T8, SLC16A7, DENND2D, EFCAB10, PNMA8B, H2BW1, CCDC92B, MTA2, ANKRD63, PPBP, SLFN5, KLHL17, LOC124900192, CD68, IGFL3, C5AR2, CHAT, CBX1, SLC45A4, SIVA1, CCDC17, TSLIG3C, TWIST1, MSX2,
FGFRL1, KAZALD1, ACRBP, STMN1, CLIC2, CCL5, C20orf204, NT5C, C8orf74, MPPED1, SYTL3, GLIPR2, SLURP2, AKR1B15, ERFE, CFAP141, NFAM1, RGPD1, PKP1, CD160, PURG, OR2AJ1, ASB12, CPHXL2, IBSP,
TERB1, CES5A, CX3CL1, STARD3, ATOH8, CNTN6, POTEJ, C17orf78, SPEM1, TOPAZ1, EVPLL, CIMAP1B, RHOXF2B, SDCBP2
